CPC012 MCF7 24H-trichostatin a-10.0
Homo sapiens, Enrichr library LINCS L1000 Chem Pert

Set type: genes differentially expressed after treatment with a drug or compound
Resource: https://clue.io/

Up-regulated or higher (254):
MFF EI24 GNAI2 ANKRA2 HERC6 RC3H2 HCG4B CDKN2D ABCB6 ANP32A NOX4 DKK3 BEST2 HAB1 CCND2 CBFA2T2 DDX52 RAB3GAP2 GTF2H3 GADD45A ODR4 RMC1 TNFRSF25 CFH SPP1
APOE PNLIPRP2 PTGES CNKSR1 COPS7B AURKA BFSP2 ADIPOR1 GRK6 DCUN1D4 DNAJC15 HLA-F-AS1 HECA CTSS TIMP2 MCOLN1 SIRT3 IFT122 EXOC7 DST DSG2 MBNL2 TAF7L ACAT2 COLGALT2
FAM168B CCNA1 APBA1 NAXD PTPRF BAX PNP CNPPD1 PTK2B MRPL12 HFE CLASP2 CASQ2 ASRGL1 CS ECEL1 H2AX MAP3K4 NR2F6 EFNB1 FAS DCTD RIPOR1 ABCF3 ABCG4
LIG3 AOX1 ZWINT EDEM3 KATNA1 CTNNA1 ENDOU PPP6R1 CREG1 KRAS PPIG DR1 BCL6 FBXO24 MPIG6B CEP57 CACNA1D SLC35B1 GUCY1B2 ZXDB CRISP1 ABAT BHMT2 KRT5 CDK10
CRH CAPG HS2ST1 HMGXB4 CSNK1G2 B3GALT4 CYP39A1 ZNF586 ETV2 BTF3 EN2 NBR1 ANGPTL2 ZNF287 B9D2 ARHGEF18 ANGPT2 ATP6V0A2 VCAM1 GOLGA1 EPHA3 BAP1 HIGD1B ADA CD44
MEIS3P1 L1CAM ITGB4 CD300A DPM2 CHD5 ACADL NSG2 FSHB GTF2F1 LAMA3 LOC145678 TEDC2 ACOX1 CPNE6 MYNN CCDC144A GALR2 ENSA PKP3 MPC2 COL1A1 FAM53C ARID1A ITGB3
AKR1C3 CAMK2B ERBB3 KCNK10 ZXDC CCNA2 CEP85 BMAL1 EPB41L1 MAP2K2 GP9 XK IQGAP1 GNAI3 LHCGR P4HA2 ZNF91 KDM6A ARHGDIA NOP14-AS1 FRS2 FAM174C SMC1A PNKP TCP10L3
ADAM23 DPT ZC3H7B KDM4C ARHGAP28 CREM VWA7 CA12 RASA1 EPOR BCL7C ELP4 NFKB2 FUS ZWILCH BDH2 CLP1 FZR1 CLU SLC17A7 BBIP1 PLS1 ST3GAL6 GRN ADCYAP1
NPAS2 SNX6 GDF10 BBX COPS8 CEP68 AKR1C2 AMDHD2 APBB2 ABCC6 FYN AMZ2 CDK13 CLPX DNMT3L GRIP2 GSC2 CREBL2 ADAM22 CALU EP400 ADAM17 NOTCH1 PACSIN3 H2BC4
CAPN1 GTF2E2 PPP1R3D TRIM2 PRPF18 NUP62 TAF1A CHIT1 ABCC3 MTMR7 MIA2 FBL GHR DHRS12 DBH AKT1 KCNC3 DAPK1 CTBP1 CACNA1F DYRK2 GUCY1B1 ALAS1 CHERP GK
IL17RC NCR3 C2CD2L KAT2B

Down-regulated or lower (188):
AARSD1 AASDHPPT ABHD17A ACTB ACTN4 ACTR2 ACTR5 ADAM28 ADD3 ADGRB1 ADGRE3 ADRA1A ADSL AFF1 AGK AKAP13 ALDOC AMD1 APAF1 APOBEC3G ARAP2 ARHGAP25 ARHGEF12 ARID4B ARPC5
ASB8 ASMT ATP2A3 ATP2C1 ATP5MG ATP6V1D ATP9A ATXN3 B3GALT1 BABAM2 BAHD1 BAZ2A BCLAF1 BGN BLK BMP5 BMP7 BTN3A1 CALML3 CALY CAPRIN1 CAPZB CASP10 CBS CBX3
CCNH CCNT2 CD3G CD4 CDC14A CEP57 CES3 CHD3 CLCA1 CLCN3 CLIC3 CLOCK CLTB CNOT7 COA1 COBLL1 COPB2 COX7A2 CROCC CRYZ CTRL CTSE CUL4B CYP1A1 DAXX
DBP DDX43 DEGS1 DENND1C DGCR6L DIMT1 DIPK2B DNAH17 DNAJC4 DPP6 DSCC1 DSP DUS1L DUSP4 EBP EFCAB14 EIF2AK1 EIF4A1 ELAC1 ELK4 EVI2B FAM13A FBLN2 FBRS FBXO11
FKBP1A FRMPD1 FUBP1 GABRR2 GCNT1 GGCX GJA5 GLOD4 GLRX GLRX3 GPR137 GPR161 GUCY1A2 HADH HFE HLA-DMA HLA-DRA HMG20B HR44 HUWE1 IARS2 IFNA10 IGHM IL12A ITSN2
JMJD6 JPT2 KLF15 KNG1 LCK LINC01565 LRCH1 LYRM1 MACF1 MNAT1 MOG MSH6 MYL9 MYO1F NALF2 NCK2 NOSIP NPAS2 NPRL3 NUSAP1 OXA1L P2RY13 PCM1 PHGDH PLK1
POLD4 POLR1HASP POP4 PRNP PUM2 RAB3GAP1 RAC2 RBPMS RFX5 SHB SKIC2 SLC25A46 SLF2 SMNDC1 STAT5B STK38 TAF6 TCERG1 TCF3 TMCO1 TOP2A TOR4A TOX4 TRAPPC6A TSPAN3
UBE2L6 UBE3C USP14 UTP25 ZMYM2 ZNF839 ZNF84 ZNF93 ZNHIT1 ZNRF4 ZP2 ZPBP ZRSR2
